Organism: Homo sapiens
Source: Harmonizome dataset LINCS L1000 CMAP CRISPR Knockout Consensus Signatures
Set type: gene perturbation
Association: gene-gene associations by differential expression of gene A following perturbation of gene B
Measurement: gene expression by L1000 assay

Increased expression (249):
GAPDH, LYN, GPM6B, FOXG1, CNOT4, MAP4K4, AUTS2, SSBP2, COG2, DHDDS, UCHL1, PPP3CA, DYNC1LI2, TM4SF1, RASGRP1, DAPK1, RHOB, FEZ1, STEAP3, HMGB1, AKR1C3, ACTA1, KRAS, NES, LTBP1,
PAPSS1, COCH, TTN, NFATC3, NBPF10, EEF1D, CCN2, RRAD, SERPINA3, TGFBR3, PDLIM1, PENK, EFEMP1, SLC27A3, DCLK1, MDK, DCAF16, OGA, PID1, QKI, CRELD2, IGLL1, FMO2, DCLRE1C, CPB1,
LEFTY1, SVIL, CIRBP, EIF5B, PTPRZ1, USP13, OXA1L, VWA5A, RPL10, DNAJC16, TNNC1, PSMD11, NOTCH2NLA, NOTCH3, ITM2A, WIF1, ARMCX2, TCIM, EIF2AK2, TENT5A, FXR1, ATP1A2, KRT19, PGD, MUC4,
ADH5, GLUL, XPNPEP1, PRDX2, TULP4, ACLY, AKR1C2, ADO, NCOA1, MCOLN1, CLU, ELOVL5, NEAT1, PDIA3, SKIC8, COL4A5, YWHAZ, COG5, NPY1R, ECPAS, PELI1, SLN, CTTN, ZHX2, ZBTB16,
TPSAB1, FAM171A1, ABLIM1, BIN1, ATIC, HNRNPD, UGP2, GATAD2A, PBX3, CREB1, EEF1B2, GDI2, GPX4, ALDH1A3, MPHOSPH6, AKR1C1, HEATR1, SNX7, ZMIZ2, ZC2HC1A, COLGALT2, NUDT11, TRIP12, SIRT3, MYH11,
CTSZ, TGFBI, GPC3, CCL15, EIF2B4, BRD2, SMAD3, TUBB4B, CD1B, CPA3, SYBU, HSPA5, PDGFC, TUBB2B, NAV3, STK26, USP46, MARCHF6, ARID4A, ZNF331, IQGAP1, BBS4, RAI14, EIF3F, CASD1,
KLHL41, FAM222B, EIF6, CYB5R1, ZNF22, CDK5RAP3, SPIN1, STK38, DEPP1, HPSE, SCRG1, NAA15, RORA, SORBS2, AGT, ABCC5, PALMD, FGF2, NAGK, MOCOS, COL2A1, ODC1, VASH2, MYO5C, PLEKHB1,
CDKN1A, SCGB1A1, ARL4A, STAB1, NSF, LTBP2, TIMP2, ZNF3, KYAT3, HILPDA, TFPI2, NME5, MAGED1, TNIK, PCYOX1, MFAP3L, JAM3, AASS, TMEM63A, MRS2, BPGM, EEF1A2, LEPROT, ZFP36L2, CCR7,
IRX5, ANXA5, ALPK3, AKAP1, DNMBP, NUCLEOLIN, L1TD1, TCP11L1, IPO9, SEMA6A, ARHGAP22, NLGN1, BMP6, ASNS, CD1E, TNNC2, RXRA, PRUNE2, PER2, WDR1, ATP5F1A, HAUS2, SLC27A2, VAMP3, ICAM2,
TLR2, ASXL2, MYL1, OAZ1, APOD, SIK3, H2BC5, TADA2A, CD4, DDOST, CES1, PPIB, RCHY1, WASF2, ABCC3, ANK3, CYB5R2, AKAP12, ZFP36L1, IARS2, KPNA6, USP11, MGP, CNOT1

Decreased expression (250):
PCP4 PLXNC1 CLEC2B SRGN GBP1 BAMBI GJA1 LUM IFI27 SPON2 COL3A1 RTN2 LYPLA1 PCNA MMP1 CAPG FBXO21 LMO2 PWP1 INHBB DNAJA3 COL5A2 HSPB1 TNS3 LY6E
IFI16 APOBEC3B KRT8 SUB1 LSM5 OAS3 MXRA5 LXN TCTA KIF20A KLK10 PCLAF TMEM158 LYZ DSP CTSH RACGAP1 NR2F1 SLC2A5 CFB MTUS1 MT1F SLC25A46 IFI6 SERPINB2
DTX4 QPCT LCN2 BST2 LAMP5 SST SRD5A1 LOXL2 CDH1 SAMSN1 TFF1 HOPX RNF167 HHEX KRT18 CCDC92 CYP27B1 NHS ARF3 PRNP PTGER3 ISG15 COTL1 WASF1 LGALS3BP
NUPR1 FGFR3 TMEM176B CXCL9 IFIT1 COL1A2 PLS3 GNG10 PSMD9 SORD SNAI2 TMPO GNAS SNRPF MNDA GAS1 GADD45B PLAAT4 C1orf115 PTTG1 GPSM3 XYLT1 IFI44 PIGP CLTB
PSMB9 PAM SPARC SLC38A2 ADGRG6 MPPED2 GPX2 CCNB1 PLOD2 LGALS4 ATP6V1D SEC24A HOXB2 ZCCHC8 FGF9 NDUFAB1 OAS1 RGS16 CSTA FAM3C KANK1 MALL SELENOP ISCU OLFML2A
TDO2 EVI2A CP LARP4 PSCA SOCS2 S100P PEBP1 CKS2 TBC1D4 CD200 COL5A1 EGFL6 ALOX5AP ASS1 ADRA2A OSBPL3 SLC39A8 ADAMDEC1 PRC1 PHLDA1 SGK1 SNX10 MT1H CDK2
KLK8 ASPM PITX1 MT1G CSRP2 CYTIP CHSY1 IFIT3 HPGD WASHC4 MMP11 CEACAM1 SPARCL1 PRKAR2B IRF8 PLIN2 MX1 ETV5 MT1E DHFR CXCL10 FASTKD5 ATP5MJ SCARB1 TTK
ANXA4 TM4SF4 CASP2 MT2A PPP1R13B MMP9 TMT1A STK17A HMGA2 LIMA1 TESC MFAP5 SEPHS2 ZBTB11 NSG1 RHOH DNAJC15 TACSTD2 THBS2 PCK1 PLXDC1 TWF1 RGS1 CXCL8 S100A8
KIF14 C1D UBE2N SERPINB5 SPRY1 POP5 HTATIP2 SHMT2 LGR5 WASHC3 LOC105375355 TPD52 TMPRSS4 SLC39A14 AMIGO2 TRAPPC6A TBC1D9 VSNL1 ATP5PF FKBP4 F12 CDH2 NMU LRP4 ADGRF5
FGFR2 MGAT2 KRT17 CREG1 SLC30A1 SLIRP RIN2 SULT1C2 EHF ZWINT TPST2 ZBED2 NIT1 KCNJ15 TFRC HIBCH SEMA5A SERPINF1 LRRC15 ACTN4 ARPC3 NNMT CD55 KLK11 NUAK1

Set: ATF1
activating transcription factor 1. This gene encodes an activating transcription factor, which belongs to the ATF subfamily and bZIP (basic-region leucine zipper) family. It influences cellular physiologic processes by regulating the expression of downstream target genes, which are related to growth, survival, and other cellular activities. This protein is phosphorylated at serine 63 in its kinase-inducible domain by serine/threonine kinases, cAMP-dependent protein kinase A, calmodulin-dependent protein kinase I/II, mitogen- and stress-activated protein kinase and cyclin-dependent kinase 3 (cdk-3). Its phosphorylation enhances its transactivation and transcriptional activities, and enhances cell transformation. Fusion of this gene and FUS on chromosome 16 or EWSR1 on chromosome 22 induced by translocation generates chimeric proteins in angiomatoid fibrous histiocytoma and clear cell sarcoma. This gene has a pseudogene on chromosome 6. [provided by RefSeq, Aug 2010] (NCBI Entrez Gene Database, 466)
Link: https://ncbi.nlm.nih.gov/gene/466
